Organism: Mus musculus
Source: Enrichr library RNAseq Automatic GEO Signatures Mouse
Set type: genes differentially expressed between conditions of a GEO RNA-seq study

Up-regulated or higher (250):
Bax, Mospd1, Tma16, RP23-145I16.3, Nlrc4, Slc6a6, Ak8, Rgl2, Igf1, Sh3bp2, Parp12, Cebpd, Anxa1, Ehbp1l1, Xpc, Adgrb1, Lgmn, Vamp8, Ncf4, 6430548M08Rik, Atp8a2, Clec4a2, P2rx1, Sipa1, Clec4b2,
Tulp4, Arhgef10l, Rps25-ps1, RP24-351P7.1, Oas1a, Abcb1a, Ttll3, Tfec, Cln3, Emp1, Gpr84, Mrgpra2b, Tent5a, Clec4n, Tnfsf13, Ripor2, Cenatac, Hao1, Ccng1, Fpr2, C5ar1, Mpp1, Nrbp1, Camp, Gpnmb,
Agap2, Dpp7, Coro1a, Trem2, Gpatch3, Pik3ap1, Ctns, Hsd11b1, Lmo1, Camkk1, Ski, Cd80, Cd300a, Wfdc17, Tmem238, Rai14, Vwf, Hipk1, Chpf2, Hpgd, Unc119, Sgip1, Fcer1g, Pafah2, Slc66a2,
Chil3, Sh2d5, Orai2, Pld4, Arap3, Mmp9, Dpagt1, Rps15a-ps7, Actb, 4933430I17Rik, Phlda3, Pilrb1, Sirpb1c, Qpct, Tmem150b, Brsk1, Mmp13, Ppargc1a, Thbs4, Osgin1, Pilrb2, Rps6ka3, Marcksl1, Rnaseh2b, Kbtbd8,
Zxda, Ifitm6, Zc3h12c, Nfkbid, Slc66a1, Mob3c, Arhgef28, Atp6v0c, Tpp1, Zfp831, Tnfsfm13, Abhd5, Plekhg1, Gm20661, Fgd3, Marco, Gm20695, Amd-ps3, Ptgs1, Anxa11, Ano4, Gtf2ird2, Plekho2, Clec5a, Sh3tc1,
Arhgap4, Esco1, Ch25h, Ccdc22, Mbnl1, Ccnd1, Plk2, Gna15, Clcn7, Il10rb, Cd200r4, Fgd2, Rab11fip1, Nwd1, Olfml2b, Marchf8, Aox2, Tlr13, Atp6v0d2, Colec12, Ceacam1, Hpgds, Fbxo33, Tmc7, C3ar1,
Renbp, Cybb, Sh2d1b2, L1cam, Dpy19l3, Nfam1, Zmat3, Rab32, C1qa, Pilra, Dnase2a, Sirpa, Pde11a, Osbpl7, Ltf, C1qc, Card9, Slc9a4, Ctss, Lyl1, Gja5, Tbc1d20, Cfp, Adcy7, Ankrd22,
Sh2d1b1, Zfp512b, Pstpip1, Map3k20, Ly6g5b, Macir, Dio2, Megf10, Lyz2, C1qb, Gria3, Ccl7, Il1rn, Fgd4, Myo1g, Fnip2, Arrb2, Msr1, Kcnk13, Ncor2, Ccl2, Itk, Dok3, Tmppe, Ankrd9,
Ms4a3, Cd300c2, Mgam, Fli1, Tapbpl, Tmem273, Phf23, Slc23a2, Abcb1b, Trio, Bnip3l-ps, Ipcef1, Zfp456, Stk10, Amot, Sfn, Slco4c1, Naa60, Heg1, Serpinb12, Ptprt, Ccr2, Flcn, Lpcat1, Zfp36,
Otulinl, Col4a2, Tbc1d9, Tnik, Neu1, Cnr2, Ly86, Plbd1, Gca, Tango6, Pfn1, Cdc42ep3, Cd247, Lasp1, Rab43, Gns, Adgrg3, Snap29, Zyx, Hoatz, Mrc1, Hcls1, Ripk1, Lypla2, Mertk

Down-regulated or lower (250):
1700025G04Rik, 2510009E07Rik, 2700049A03Rik, A930003A15Rik, Acp4, Acss1, ADSS, Aldh1b1, Aldh9a1, Anxa11, Arrdc3, As3mt, Asph, Aspm, Atf7ip2, Bbof1, Bglap3, Bmpr2, Brca2, Card6, Carf, Ccdc18, Cct4, Cenpf, Cep170,
Chac1, Chd3, Ckb, Col5a3, Coq8a, Coq9, Cyb5r1, Cyp11a1, Dact3, Dars1, Dars2, Dcbld1, Des, Dgkd, Dlc1, Dap3, Dmkn, Dnal1, Dnpep, Eef1g, Eef2, Eif3d, Eif3f, F5, Fam117b,
Fam174a, Fbxo36, Fhdc1, Flywch1, Fmnl2, Fn1, Fndc3a, Galk1, Galnt6, Ganc, Gcnt1, Gfod1, Glra3, Glul, Gm10036, Gm10039, Gm10076, Gm10288, Gm10359, Gm10600, Gm11539, Gm12033, Gm12671, Gm13302, Gm13623,
Gm29164, Gm4149, Gm4294, Gm43841, Gm4575, Gm5884, Gm6543, Gm7353, Gm8172, Gm8976, Gm9385, Gnb5, Gng2, Gpc1, Grk3, Gsn, H2bc13, H3f5, Hapln4, Hdac6, Hspa4l, Hyi, Ift81, Igf2bp2, Igsf9,
Impa1, Itgb3, Katnal1, Katnal2, Kcnc3, Kcnip3, Kctd18, Kdm5b, Kif3a, Kifap3, Klf2, Ktn1, Lca5, Lhfpl2, Lpar6, Lrrc61, Lrrc8b, Mamdc2, Mdm4, Me2, Meis2, Mgst3, Mical3, Atr, Mpnd,
Mtg1, Mtrnr2l7, Nampt, Ndrg2, Nemp2, Nipsnap2, Nlgn2, Nol3, Notch3, Nphp1, Osbpl1a, P2rx3, Pask, Pcdhga5, Pcx, Pde6d, Pecr, Pgbd1, Phkb, Phlpp1, Pim1, Pkp2, Plekha6, Plppr2, Plxnd1,
Poc1b, Prkar2b, Prrc2b, Ptk2, Ptpdc1, Pygm, R3hdm1, Rab7b, Rassf10, Rassf8, Rb1, Rbm47, Rdm1, Rell1, Rnase10, Rnf128, RP24-364D22.5, Rpl10a, Rpl10a-ps1, Rpl11, Rpl13, Rpl15, Rpl15-ps3, Rpl15-ps5, Rpl18,
Rpl22l1, Rpl27, Rpl29, Rpl31, Rpl35, Rpl35rt, Rpl36, Rpl36-ps12, Rpl36a-ps2, Rpl36a, Rpl37a, Rpl39, Rpl39-ps1, Rpl41, Rpl6, Rpl7, Rpl7a, Rpl8, Rpl9, Rps13-ps4, Rps14, Rps17, Rps2, Rps24, Rps3,
Rps3a1, Rps4x, Rps7, Rspo1, Rtkn, Rwdd2a, Rwdd3, Sbf2, Sccpdh, Sema4d, Septin10, Septin6, Sgo2a, Sh3bp4, Slc27a2, Slc32a1, Smap1, Smarcal1, Spa17, Srcin1, St8sia4, Stc1, Strbp, Stxbp1, Tdp1,
Tfdp2, Tfr2, Ticam2, Tm7sf3, Tmem106c, Tmem37, Tmem9, Tpd52, Tpt1-ps5, Trim43c, Tspyl4, Ube2t, Usp44, Vldlr, Xlr, Xpr1, Xrcc5, Zbed6, Zc4h2, Zcchc14, Zfp316, Zfp395, Zfp449, Zfp467, Zranb3

Set: Mll1 Mll Play Mllleukemic GSE68822 1
Study: GSE68822
